Organism: Homo sapiens
Source: Enrichr library LINCS L1000 Chem Pert
Set type: genes differentially expressed after treatment with a drug or compound
Resource: https://clue.io/

Up-regulated or higher (29):
AOX1, BBIP1, ABHD2, ADH5, AQP1, CLDN7, ALG12, B4GALT4, SMC1A, CEP85, DLGAP4, HNRNPH3, GNL3L, ARID5B, ADAR, AHNAK, TP53, TALDO1, JPT2, ATXN10, CERS4, TANC2, AKR1C3, ATF1, NOS3,
FAM153A, EMC7, RFX1, CHL1

Down-regulated or lower (11):
- ZNF821 (zinc finger protein 821)
- CGA (glycoprotein hormones, alpha polypeptide)
- DSN1 (DSN1 component of MIS12 kinetochore complex)
- FASTKD1 (FASTK mitochondrial RNA regulator 1)
- ZNHIT2 (zinc finger HIT-type containing 2)
- ZNHIT6 (zinc finger HIT-type containing 6)
- LOC100505650
- ZNF79 (zinc finger protein 79)
- ZNF783 (zinc finger protein 783)
- CDK16 (cyclin dependent kinase 16)
- FBXO11 (F-box protein 11)

Gene set: CPC019 PC3 24H-BRD-K91145395-10.0
